Lat2 KD mouse GSE40731 sample 1704
Mus musculus, Enrichr library Gene Perturbations from GEO

Study: GSE40731
Set type: genes differentially expressed after knockdown, knockout, mutation or overexpression of the named gene
Resource: http://www.ncbi.nlm.nih.gov/geo/

Up-regulated or higher (263):
Plekho1, Adgre1, Aldh1l2, Tspan5, 6330403L08Rik, AU020206, Sh2d1b1, Pgpep1, Magi2, Arrdc4, Sh2d5, Macir, Clec4e, Zfp128, Pidd1, Clec4d, Grin2c, Gm11944, Rpp25, Plac8, Gm17586, Pik3ap1, 5830408C22Rik, Phlda3, Ccng1,
Rap2c, Apobr, Il1r2, Osgin1, Abcc3, Ablim1, Lactb, Serpina3g, Plin3, Ltbr, Gpr183, Tifa, Snx8, Fbp1, H2bc21, Bcl3, Elk3, Atp8b1, Mfap3l, Ctnna2, Gm9648, Plau, Mmp8, Pwwp2b, Cdkn2b,
Gnb3, Fermt2, Homer2, Ppm1e, Apobec1, Ginm1, Cfp, Aph1c, Gsto1, Slc16a7, Crybg3, Itpripl2, Mgat4a, Prrg4, Rock2, Klra9, Chd7, Cdk18, Gclc, 2310001H17Rik, Ak6, Btg2, Slx4, Gnptab, Tmem238,
Dph1, Ccl9, Csad, Tshz3, Nceh1, Pik3cb, Ccl5, Abcd3, Zfp972, Ak1, Gfi1, Rhov, Appl2, Csrp3, 9930012K11Rik, Hmox1, 3300002P09Rik, Serpinb8, Plxnd1, Rhbdf2, Slc66a1, Inka2, 2810427A07Rik, Upp1, Dip2b,
Gm2518, Tnfrsf11b, Fbxo45, Brinp1, Fam114a1, Dennd3, Cav2, Mir17hg, Cd24a, Fez2, Tns2, Slc10a3, Dhrs3, Map7, Ptpn3, Rai14, Bcl2l11, Slc19a2, Zbtb3, Tnfsf8, Tdrd7, Ahnak2, Il1b, Pdcd1lg2, Plxna2,
Parp3, Cpt2, Slamf9, 2810416G20Rik, Runx2, Muc13, Pitpnm1, Mex3b, Sesn2, Xpc, Tepsin, Plaat3, Shld1, Ltb4r1, Milr1, Cyp4a12a, Themis2, Sulf2, Vps26c, Lratd2, Jade3, Trf, Mpnd, Ctif, Ppp1r10,
Phf13, Lipt2, Isyna1, Tmem120b, Lrrk1, Fut7, Rasal3, Stard9, Cep170b, Fam171a2, Pstpip1, Galnt6, Crtap, Me1, Ccl6, Ccn3, Plekhf1, Usp28, Cep70, Tent5a, Ankrd50, B4galnt1, Ccne1, Igfbp4, Nxpe4,
Gdf15, Rprd1a, Schip1, Slc31a2, Ifi205, Rhod, Cpeb1, Ly6e, Dynlt1b, Cadm3, Mgmt, Gm9958, Spsb2, Cep97, 2010320M18Rik, Tnfsf4, Fhdc1, Shpk, Tgif1, Pter, Mmd, Ccl7, Tmem43, Timcc, Tmem51,
2310061I04Rik, 4930434J08Rik, Mrgpre, Ifitm10, AI503316, Prpf40b, Neurl1b, Ccr2, Llgl2, Slc41a2, Spint1, Slc35f5, Ramp1, Ccdc122, Lgmn, Adam8, Nxn, 1700025G04Rik, Tbc1d2, 2900052L18Rik, Parp8, Shroom4, Glg1, Ppfibp2, Alcam,
Dusp4, Itga6, 2010004M13Rik, 2310075K07Rik, Traf3ip3, Epha5, Tubb3, Tmem50b, Anxa1, Cnksr3, Ifnar2, Cd68, Ralgps2, Steap3, Nmnat1, Itga4, Crisp1, Hdac6, A630026N12Rik, Nrp1, Retreg1, Atp8b4, S100a4, Selenow, LOC73899,
Gstm1, Atp10a, Sgtb, Rabep1, Hbb-b2, Tmem245, Psrc1, Kctd12, Trim45, Cpt1a, Slc22a23, S1pr1, D11Ertd717e

Down-regulated or lower (336):
Pola1, Erv3, Cytip, Utp15, Fosb, Nicn1, Mlec, Usp17la, Rer1, Syap1, 9130008F23Rik, Asb1, Irag1, Ralgapa2, Elovl6, Ston2, Cybrd1, Adamtsl1, Mki67, 6030487A22Rik, F13a1, Rnf144a, Gbp10, 4930486L24Rik, Gpr162,
Ppm1k, Magt1, Atp1b2, Bank1, Fos, Gmds, Ccng2, Npl, LHFP, 6430537I21Rik, Spink4, Snhg16, Atf6, Snap47, Ccdc47, Mllt3, Egr1, Syn2, Otub2, Xrcc4, Tnfsf14, Mylk3, Acsbg1, Mettl18, Hycc2,
Sla, Gfpt2, Fez1, Tspan32, Spryd4, Fndc5, Pde4dip, Zdhhc20, Mphosph6, Dbndd2, Pcyt1b, Mapk8ip1, Lgalsl, Mob3a, Itprip, B930046K06Rik, Lsm1, P2ry10, Pdxk, Slc30a2, Lrrc40, Siae, Rbm7, Stard4, Hnrnpul1,
Gstk1, Zfp9, Ets1, Zfp41, Mcpt2, H2-Q4, Atp5pb, Trip13, H2-Ob, Ppp1r3g, Arhgap5, Lat2, 5430414B19Rik, Shfl, Nudt3, Pom121, D530037H12Rik, 1300002E11Rik, Unc119, Tmod3, Adgrl1, Klf1, Selenbp1, Tmx1, Idi1,
Adipor1, Dennd1a, Wdr5b, Ier2, Pim2, Neil3, Pmp22, Mettl28, Rpia, Ccdc126, H2bc27, Slco4a1, Plxnb3, Phpt1, Ppp1r11, 4930431H11Rik, Nipsnap1, Fam199x, Pde6d, Smtnl2, Btg3, Mgarp, Tdg, 6330407A03Rik, Ddx25,
Tmx4, Lss, Atxn1l, Ndufa1, Enc1, Chchd6, Mgst3, Ndrg3, Txk, Grk5, Naaa, Cyp51, Selenom, 1810010H24Rik, Trbv13-2, Tdrp, Slc6a13, Smarcd2, Sumf1, Pepf, B3glct, Ramp3, Spp1, A830049F12Rik, Lrrc36,
AI844685, Tmem218, B3galt5, Cd55, Rapsn, Capn3, Depdc1a, Il15, Alg6, Atp1b1, Fyn, Sdf2l1, Trim6, Rgs9bp, AA409087, Rtraf, Ptpn2, Trpc6, Tg, Mlf1, Miga1, Limd2, Srp54b, Ddx17, Rab4a,
Mboat1, Tspan13, Ca13, E2f2, Fdft1, AI117581, Tmem50a, Grm5, Fgf2, Cd69, Mesp2, Ccdc92b, Rap1gap2, Pex7, Zc4h2, Aplf, Gp1ba, Apoe, Dnaja4, LOC552906, Prodh, Fbxl4, Fxyd6, Atp10d, Tmem123,
Lmo4, Scd1, Ctbs, Tgm2, Pbx1, Itk, Matk, Twist2, Zdhhc21, Fabp5, Slc2a1, Dlat, Rab13, Rsad2, Susd3, Smoc2, Ids, Gm8947, A130010C12Rik, Klrg1, Cited1, St6galnac3, Armcx2, Rdh12, Cnih4,
Trps1, Wdr7, Ednra, Zfp763, Phyh, Ankrd33b, Ggh, Kdelr2, Cd302, Lrp4, Abi1, H4c9, Klf2, Chn2, Mmp12, Decr1, Nt5dc2, Snrpb2, Mterf2, Mcts1, Ptprcap, Hey2, Hspa1b, Tsen2, Fam221a,
Tdg-ps2, Amph, Rora, Ryk, Pls3, Pwwp3a, Gpsm1, Actr3b, Dmd, Ska2, Pccb, Aurkb, Pcbd1, Kifap3, Dnajc12, Rgl1, Lefty1, Fhit, Il11ra1, Rgs13, Gp5, Zfp930, Dlg3, Ttc28, Slbp,
Gp9, Selenbp2, Cnpy4, Hmgn1, Tmem98, Nr4a1, Dgki, Cdip1, Dbt, Apbb1, Trav6-3, Insig1, Pkp1, Fndc9, Ccrl2, Lancl2, Rgs11, Ezr, Isg20, Epor, Gchfr, Itih5, Aga, Dusp1, Eif1,
Sesn3, Ggact, Blnk, Rnf227, Optn, Vamp7, Nrn1, Zfp939, Rmdn3, Zcchc9, D3Ertd258e, Cox4i1, Nap1l3, Cdc42ep4, Rtl6, Chst1, Fam234a, Calu, Ipo11, Clstn1, Mapre1, Mbnl3, Gmnn, Lst1, Wars2,
Hk2, Col6a3, Decr2, Hikeshi, Ankrd27, Vamp3, Vegfc, Hdc, Samd14, Gstt2, Hsph1
